Organism: Homo sapiens
Source: Enrichr library RummaGEO DrugPerturbations 2025
Set type: genes differentially expressed after treatment with a drug or compound
Resource: https://rummageo.com/

Up-regulated or higher (369):
TNFRSF14, CDK14, NPL, CNTNAP3, BMP6, SLC36A1, ANXA3, CFAP70, SERPINA1, WIPI1, CLEC17A, DYNC2H1, DAAM2, PRDM1, STX1A, NBPF1, ARHGAP26, LMTK1, COL17A1, CSGALNACT2, TGM2, ATM, MUC12, IRF4, JAML,
TINAGL1, SETBP1, CSGALNACT1, CEACAM21, FBN1, IL1R1, CCDC200, PTPRU, LACC1, UPB1, AREG, CEACAM8, RIN2, SPACA6, TMEM92, RASGRP3, CRISPLD2, IQGAP2, F5, CEACAM4, BCL6, LILRB5, ATP2C2, LTBP3, ARHGAP9,
WLS, VAMP1, HECA, STEAP4, MGAM2, ACAA1, PID1, FBXL13, TRPS1, TLR10, EDN1, CRYBG3, MYD88, DENND5A, MYBL1, PLEKHH1, OR5AN1, SPIRE1, MMP8, FAM13A, ABCA1, VPS8, ITGA9, TENM4, SYNE2,
IL33R, ADAM28, LIX1L, MYCT1, KCNK13, PTTG2, C5AR2, DOCK4, MMP9, VENTX, MMP12, TBC1D30, VNN2, C5AR1, RELCH, PRR5, JUN, RNF149, MYO1E, YPEL4, CLDN7, ADGRG1, CNTNAP3C, GBGT1, RIMS2,
ARNT2, SCN4B, CPED1, FCRLB, LTF, SLC7A7, RIPK4, NLRP12, GIMAP4, CLDN22, CA4, DHRS3, HMGA2, CTTNBP2, ANKRD34B, ALOX5, PGA3, DAB2, CYP4F12, FCGR2B, GPR84, PRKCE, TMEM273, TCP11L2, PTPRE,
SLC43A2, LIN7A, IRX6, TMCC3, NAV3, TTLL3, CREB5, MAMLD1, FMN1, SLC9A9, OLFML2B, PTX3, SASH1, BTNL8, MUC19, MERTK, ALOX15, LOXHD1, SUSD6, EPX, ENC1, GCNT4, TIAM1, COL22A1, HRH4,
SLC11A1, CPLX3, EXT1, BTNL9, LRRC74A, RGS3, C3orf62, TBC1D9, DAPK2, MAPK13, HFM1, SPRED1, PCDHA4, PGA4, CDH23, LORICRIN, MAML2, EGR3, RAPGEFL1, DEFA1, MCOLN1, LGALS12, CXCR1, MEFV, TSPEAR,
NRP1, PLEKHO1, NWD1, KCNQ3, MYO5C, ZFYVE16, PADI4, IGFN1, FCGR3B, KIFC3, DNAJB5, APBB3, SIGLEC11, NAIP, EPHB1, CLEC4D, CLK4, ARAP2, FCGR2C, MAFB, GFRA2, TREML1, CEMIP2, MLXIPL, ANTXR1,
LRP1B, SIGLEC16, COLGALT2, CARD19, LILRB2, CMKLR1, ARHGAP6, TLR1, ABCC2, TLR7, SYCP2L, CD163, WSB1, SH3RF1, ITGA1, GLIS3, CSF1R, SIPA1L1, LRRN2, ADGRD1, ADAMTS5, ADARB2, FCHO2, DST, SLC4A8,
P2RY6, SLAMF8, GIMAP8, PLXDC2, AMPD3, PPFIA2, FMNL2, KREMEN1, NCF2, BEST1, SLC22A23, MYO1A, ZFC3H1, SIPA1L2, FCN1, SLC44A2, GABRR2, CNIH3, MEIKIN, CFLAR, PDK4, PCNX2, CYP4F3, TMEM71, ALDH1A2,
HAVCR2, ABCA13, FCRL1, GIPR, IL1R2, DPF3, RAI14, DPYD, SGK1, NEB, BLTP1, CHST15, PHF24, LILRA5, MTSS1, OVCH1, MYH11, NBPF10, YPEL3, LHFPL2, CSNK2A3, TRIM36, NTRK3, NOD2, COL13A1,
TAFA2, ZNF608, CXCL3, ADGRE3, TREM2, C1D, IVNS1ABP, ZMYND15, ADCY8, UNC5A, ADARB1, KIAA0513, SEPTIN10, IRAG1, OSCAR, KNDC1, SP140, SLCO2B1, CPNE4, LRRC25, SULF2, PHOSPHO1, ATOSB, UPP1, CSMD2,
ADGRG3, LILRB1, CRACDL, SLC6A6, CAPRIN2, ACVRL1, TRIB2, FCGBP, DSE, NFKBID, MMP28, FPR1, TG, CFP, TMEM117, CMTM2, CCR5, LPAR2, SLC25A37, TRIB1, ARL4C, PNMA6A, ADAP2, CD1E, TARM1,
MRC1, WDFY3, FFAR4, CEACAM1, DOCK5, SCIMP, PKD1L1, ZSWIM6, CHST2, SGSH, MYOM1, CLEC10A, ADGRE2, SSC4D, CD1D, TREM1, FGR, PTK2, KRT23, ZFP36L1, ANKRD18A, AQP9, AIFM2, ADAMTS10, TSSK2,
NTNG2, ABTB1, ADCY4, REELD1, LILRA6, MAPK4, NDUFA2, CROT, TBC1D4, DOCK10, VSIG4, TNFSF15, MAF, LILRA1, MTUS1, VSTM1, DNASE1, ABCG1, FRMD4B

Set: GSE94849 6 V 5 PINOMETOSTAT HUMAN
Study: GSE94849
